Organism: Homo sapiens
Source: Harmonizome dataset Carcinogenome Chemical Perturbation Carcinogenicity Signatures
Set type: small molecule perturbation
Association: gene-small molecule perturbation associations by differential expression of gene following small molecule perturbation
Measurement: gene expression by L1000 assay

Increased expression (14):
- ST3GAL5 (ST3 beta-galactoside alpha-2,3-sialyltransferase 5)
- SNAP25 (synaptosome associated protein 25)
- MAPKAPK5 (MAPK activated protein kinase 5)
- MYLK (myosin light chain kinase)
- CIAO3 (cytosolic iron-sulfur assembly component 3)
- IKBKE (inhibitor of nuclear factor kappa B kinase subunit epsilon)
- CYCS (cytochrome c, somatic)
- P4HTM (prolyl 4-hydroxylase, transmembrane)
- PRKCH (protein kinase C eta)
- NOTCH1 (notch receptor 1)
- H2BC12 (H2B clustered histone 12)
- CHMP6 (charged multivesicular body protein 6)
- NOSIP (nitric oxide synthase interacting protein)
- MAP3K4 (mitogen-activated protein kinase kinase kinase 4)

Decreased expression (23):
ST6GALNAC2 CCNB2 ADI1 VAT1 MRPS2 TLCD3A ERBB2 BLVRA MAP7 IARS2 PPP2R3C PTPRK CHMP4B YTHDF1 TSKU SLC7A5 SNX11 RPS6KA1 LYPLA1 CSNK1E PPP2R5E MVP DNM1L

Gene list: CRCGN012_HEPG2_24H:F11
DMSO perturbation at 24 h in HEPG2 (Carcinogenome)
